NKX25 SHRNA H1 HUMAN GSE69618 DAY6 RNASEQ
Homo sapiens, Enrichr library TF Perturbations Followed by Expression

Study: GSE69618
Set type: genes differentially expressed after knockdown, knockout, mutation or overexpression of the named gene
Resource: http://www.ncbi.nlm.nih.gov/geo/

Up-regulated or higher (471):
ABCA1 ABCC4 ACLY ACTB ACTG1 ADAM9 ADAMTS19 ADD3 ADH5 ADM AFDN AFF4 AFP AGRN AHCY AHNAK AHR AKAP12 AKAP9 ALDH1A1 ALDH6A1 AMD1 AMOT ANGPT1 ANXA2
ANXA3 ANXA5 APELA APLP2 APOA1 APOA2 APOB APOC1 APOE ARHGAP5 ASPH ATF4 ATP11C ATP13A3 ATP1A1 ATXN7L3B B4GALT1 B4GALT4 BCAT1 BCR BIRC2 BIRC6 BLOC1S6 BLTP1 BMP2K
BMP6 BPNT2 CACHD1 CALD1 CALM1 CALM3 CALR CAMK2D CANX CCND2 CCNG1 CCT5 CCT6A CD24 CDH2 CDH6 CDKN1C CEP350 CERS2 CGN CHST9 CKB CLIP1 CLTC CNN3
COL18A1 COL19A1 COL4A1 COL4A2 COL4A5 COL4A6 COPA COPB1 CREB3L2 CSDE1 CSPP1 CTNNA1 CTNNB1 CTSB CUBN DAG1 DBN1 DCAF6 DCPH1 DDX17 DDX3X DDX52 DDX6 DENND2C DMXL1
DNAJC10 DNAJC15 DOCK1 DPP4 DSP DST DUSP9 DYNC1H1 EEF1A1 EEF1B2 EEF1G EEF2 EIF3C EIF4A1 EIF4A2 EIF4B EIF4EBP2 EIF4G1 EIF4G2 EIF6 ENAH ENO1 EPAS1 EPCAM EPHA4
EPRS1 ERBB4 ERBIN ERRFI1 EXPH5 EXT1 EZR F11R FADS2 FAM107B FAM13A FARP1 FGA FGB FGFR1 FGFR2 FGFR3 FGFR4 FLNA FLNB FLRT2 FLRT3 FMNL2 FN1 FNBP1L
FOSL2 FREM2 FRZB FSCN1 FST FTH1 FTL FZD4 G3BP1 GARS1 GDI2 GFPT1 GJA1 GLUD1 GLUL GNA13 GOLGA4 GPC3 GPRC5B GSTA2 GSTP1 GULP1 HABP2 HDLBP HELZ
HIF1A HMGA1 HMGCR HMGCS1 HMGCS2 HNF1B HNF4A HNRNPC HNRNPK HNRNPU HSP90AA1 HSP90AB1 HSP90B1 HSPA4 HSPA5 HSPA8 HSPA9 HSPD1 HSPG2 HUWE1 HYCC1 HYOU1 IARS1 ID2 IDH1
IGF2BP1 IGF2R IGFBP5 IL6ST ILF3 INPP5F IQGAP1 KDM4C KIAA1328 KIF1A KIF1C KLF6 KRT19 LAMA1 LAMA5 LAMB1 LARP1 LARP7 LASP1 LDHB LIFR LIN28A LPP LRBA LRP2
LRP6 MACF1 MAP3K1 MAP4K4 MAPK6 MARCKS MBNL3 MCC MDK MDM2 MED13 MED13L MIPOL1 MLEC MORC4 MSMO1 MT-TP MTRNR2L1 MTRNR2L12 MTRNR2L4 MYH10 MYH9 MYO1B MYO9A MYOF
NACA NAP1L1 NEDD4 NEDD4L NIPSNAP1 NPEPPS NPM1 NR6A1 NRSN1 NSD1 NUCLEOLIN NUDT21 NUDT4 OCLN P4HA1 P4HB PABPC1 PANK3 PAPSS1 PATJ PCYT2 PDE5A PDGFRA PDIA3 PDIA6
PDZK1 PEBP1 PGM3 PHACTR2 PHLDB2 PIK3C2A PITX2 PLEC PLLP PNPT1 PPEF2 PPFIBP2 PRDX1 PROM1 PRPF40A PRR13 PRRC2B PRRC2C PTAR1 PTBP1 PTCH2 PTK2 PTPN14 PTPRF PTTG1IP
RAB3B RACK1 RAD23B RANBP2 RAP1B RESF1 RO60 RPAP2 RPL11 RPL12 RPL13A RPL14 RPL17 RPL18A RPL19 RPL23A RPL26 RPL27 RPL27A RPL29 RPL3 RPL30 RPL31 RPL32 RPL37
RPL37A RPL4 RPL41 RPL5 RPL6 RPL7 RPL7A RPL8 RPL9P8 RPLP0 RPS10 RPS14 RPS15A RPS17 RPS18 RPS19 RPS2 RPS20 RPS23 RPS24 RPS25 RPS27 RPS27A RPS29 RPS3
RPS3A RPS4Y1 RPS5 RPS6 RPS7 RPS8 RPSA RTN4 RUFY3 S100A10 S100A11 S100A13 SACK1A SACK1F SAR1A SBNO1 SCN7A SDC4 SEC31A SEC61A1 SELENOI SEPTIN11 SEPTIN9 SERPINE2 SERPINH1
SET SETX SFPQ SFRP1 SFT2D2 SHISA5 SINHCAF SKIL SKP2 SLC22A3 SLC25A21 SLC2A3 SLC39A14 SLC3A2 SLC7A11 SLC7A5 SLC7A7 SMAD6 SMG1 SMG1P3 SND1 SOD2 SP8 SPARC SPART
SPINT2 SPTAN1 SPTLC3 SQSTM1 SRRM2 SSBP3 ST3GAL1 STRADB STX3 SULF2 SURF4 SYNCRIP SYNE2 SYTL5 TAF1D TAOK1 TARS1 TBC1D8B TBL1XR1 TBX3 TJP2 TLN1 TLN2 TMBIM6 TMEM106B
TMEM135 TMEM45A TMSB10 TMSB4X TNPO1 TOR1AIP2 TPI1 TPM3 TPM4 TPT1 TRAK2 TRAM1 TRIM71 TRIP12 TSPAN14 TTC3 TTR TUBA1C TUBB2A TUBB2B TXNRD1 UACA UBC UBR4 UNC13B
USP34 USP9Y UTRN VCAN VCP WWC2 XPOT XRCC5 XRCC6 YAP1 YBX1 YTHDC1 YWHAZ ZFP42 ZNF121 ZNF124 ZNF354B ZNF638 ZNF75A ZNF826P ZNF91

Down-regulated or lower (129):
- ACTA2 (actin alpha 2, smooth muscle)
- ACTC1 (actin alpha cardiac muscle 1)
- ALPK2 (alpha kinase 2)
- ANKRD1 (ankyrin repeat domain 1)
- ANXA6 (annexin A6)
- ARHGAP42 (Rho GTPase activating protein 42)
- ATP5F1A (ATP synthase F1 subunit alpha)
- ATP5F1B (ATP synthase F1 subunit beta)
- ATP5MC3 (ATP synthase membrane subunit c locus 3)
- BAMBI (BMP and activin membrane bound inhibitor)
- BMP5 (bone morphogenetic protein 5)
- BMPER (BMP binding endothelial regulator)
- C1GALT1 (core 1 synthase, glycoprotein-N-acetylgalactosamine 3-beta-galactosyltransferase 1)
- CBX5 (chromobox 5)
- CDK6 (cyclin dependent kinase 6)
- CENPF (centromere protein F)
- CGNL1 (cingulin like 1)
- CMYA5 (cardiomyopathy associated 5)
- COL2A1 (collagen type II alpha 1 chain)
- CSRP2 (cysteine and glycine rich protein 2)
- CTNNA3 (catenin alpha 3)
- CYCS (cytochrome c, somatic)
- DGKI (diacylglycerol kinase iota)
- DOK4 (docking protein 4)
- DUSP6 (dual specificity phosphatase 6)
- EDNRA (endothelin receptor type A)
- EPHA7 (EPH receptor A7)
- FILIP1 (filamin A interacting protein 1)
- FSTL1 (follistatin like 1)
- GAPDH (glyceraldehyde-3-phosphate dehydrogenase)
- H1-2 (H1.2 linker histone, cluster member)
- H1-3 (H1.3 linker histone, cluster member)
- H1-4 (H1.4 linker histone, cluster member)
- H1-5 (H1.5 linker histone, cluster member)
- H2AC14 (H2A clustered histone 14)
- H2AC18 (H2A clustered histone 18)
- H2AC8 (H2A clustered histone 8)
- H2BC18 (H2B clustered histone 18)
- H2BC4 (H2B clustered histone 4)
- H2BC5 (H2B clustered histone 5)
- H2BC9 (H2B clustered histone 9)
- H3C2 (H3 clustered histone 2)
- H3C6 (H3 clustered histone 6)
- H4C11 (H4 clustered histone 11)
- H4C14 (H4 clustered histone 14)
- H4C3 (H4 clustered histone 3)
- H4C4 (H4 clustered histone 4)
- H4C5 (H4 clustered histone 5)
- H4C8 (H4 clustered histone 8)
- HAPLN1 (hyaluronan and proteoglycan link protein 1)
- HAS2 (hyaluronan synthase 2)
- HIGD1A (HIG1 hypoxia inducible domain family member 1A)
- HMCN1 (hemicentin 1)
- HMGB2 (high mobility group box 2)
- JAG1 (jagged canonical Notch ligand 1)
- KCTD12 (potassium channel tetramerization domain containing 12)
- KDM6A (lysine demethylase 6A)
- KRT18 (keratin 18)
- KRT8 (keratin 8)
- LAPTM4B (lysosomal protein transmembrane 4 beta)
- LGR4 (leucine rich repeat containing G protein-coupled receptor 4)
- LMO3 (LIM domain only 3)
- LRATD2 (LRAT domain containing 2)
- MEF2A (myocyte enhancer factor 2A)
- MEF2C (myocyte enhancer factor 2C)
- MEIS1 (Meis homeobox 1)
- MT-CO1 (mitochondrially encoded cytochrome c oxidase I)
- MT-CO3 (mitochondrially encoded cytochrome c oxidase III)
- MTPN (myotrophin)
- MTRNR2L11 (MT-RNR2 like 11 (pseudogene))
- MTRNR2L6 (MT-RNR2 like 6 (pseudogene))
- MTRNR2L8 (MT-RNR2 like 8 (pseudogene))
- MYH6 (myosin heavy chain 6)
- MYL4 (myosin light chain 4)
- MYL6 (myosin light chain 6)
- MYL7 (myosin light chain 7)
- MYL9 (myosin light chain 9)
- MYLK3 (myosin light chain kinase 3)
- MYOCD (myocardin)
- NEBL (nebulette)
- NID2 (nidogen 2)
- PALM2AKAP2 (PALM2 and AKAP2 fusion)
- PBX1 (PBX homeobox 1)
- PCDH7 (protocadherin 7)
- PDLIM5 (PDZ and LIM domain 5)
- PDPK1 (3-phosphoinositide dependent protein kinase 1)
- PKIA (cAMP-dependent protein kinase inhibitor alpha)
- PKP2 (plakophilin 2)
- PLCG2 (phospholipase C gamma 2)
- PPARGC1A (PPARG coactivator 1 alpha)
- PPP1R12B (protein phosphatase 1 regulatory subunit 12B)
- PRTG (protogenin)
- PTPRD (protein tyrosine phosphatase receptor type D)
- QKI (QKI, KH domain containing RNA binding)
- RAD21 (RAD21 cohesin complex component)
- RBFOX2 (RNA binding fox-1 homolog 2)
- RELN (reelin)
- RGS4 (regulator of G protein signaling 4)
- RGS5 (regulator of G protein signaling 5)
- RHOBTB3 (Rho related BTB domain containing 3)
- RIMBP3C (RIMS binding protein 3C)
- RYR2 (ryanodine receptor 2)
- SC5D (sterol-C5-desaturase)
- SELENOW (selenoprotein W)
- SLC16A1 (solute carrier family 16 member 1)
- SLC8A1 (solute carrier family 8 member A1)
- SLIT2 (slit guidance ligand 2)
- SMIM29 (small integral membrane protein 29)
- SMYD1 (SET and MYND domain containing 1)
- TAFA4 (TAFA chemokine like family member 4)
- TBX20 (T-box transcription factor 20)
- TECRL (trans-2,3-enoyl-CoA reductase like)
- TGFB2 (transforming growth factor beta 2)
- TMEM87A (transmembrane protein 87A)
- TNNI1 (troponin I1, slow skeletal type)
- TNNI3 (troponin I3, cardiac type)
- TNNT2 (troponin T2, cardiac type)
- TOP2A (DNA topoisomerase II alpha)
- TPM1 (tropomyosin 1)
- TPM2 (tropomyosin 2)
- TRIM55 (tripartite motif containing 55)
- TTN (titin)
- TUBA1B (tubulin alpha 1b)
- UGP2 (UDP-glucose pyrophosphorylase 2)
- UNC45B (unc-45 myosin chaperone B)
- VIM (vimentin)
- VLDLR (very low density lipoprotein receptor)
- VWDE (von Willebrand factor D and EGF domains)
- ZNF608 (zinc finger protein 608)
